naloxone-4645
Homo sapiens, Harmonizome dataset CMAP Signatures of Differentially Expressed Genes for Small Molecules

Set type: small molecule perturbation
Association: gene-small molecule associations by differential expression of gene following small molecule perturbation
Measurement: gene expression by microarray

Increased expression (99):
- A2M (alpha-2-macroglobulin)
- ADAMTS8 (ADAM metallopeptidase with thrombospondin type 1 motif 8)
- AGXT (alanine--glyoxylate aminotransferase)
- AKAP13 (A-kinase anchoring protein 13)
- APOBEC3F (apolipoprotein B mRNA editing enzyme catalytic subunit 3F)
- ARNT2 (aryl hydrocarbon receptor nuclear translocator 2)
- ARTN (artemin)
- ASCL1 (achaete-scute family bHLH transcription factor 1)
- CACNA1D (calcium voltage-gated channel subunit alpha1 D)
- CADM3 (cell adhesion molecule 3)
- CCDC81 (coiled-coil domain containing 81)
- CCL2 (C-C motif chemokine ligand 2)
- CD163 (CD163 molecule)
- CD72 (CD72 molecule)
- CHRND (cholinergic receptor nicotinic delta subunit)
- CLEC11A (C-type lectin domain containing 11A)
- COL19A1 (collagen type XIX alpha 1 chain)
- CPA2 (carboxypeptidase A2)
- CYP2C9 (cytochrome P450 family 2 subfamily C member 9)
- CYP3A5 (cytochrome P450 family 3 subfamily A member 5)
- CYP4F11 (cytochrome P450 family 4 subfamily F member 11)
- EGFL7 (EGF like domain multiple 7)
- EMX1 (empty spiracles homeobox 1)
- ERCC4 (ERCC excision repair 4, endonuclease catalytic subunit)
- FBRS (fibrosin)
- FCER1A (Fc epsilon receptor Ia)
- GLI2 (GLI family zinc finger 2)
- GPR68 (G protein-coupled receptor 68)
- GSTA1 (glutathione S-transferase alpha 1)
- H1-4 (H1.4 linker histone, cluster member)
- HPR (haptoglobin-related protein)
- IAPP (islet amyloid polypeptide)
- IFNA8 (interferon alpha 8)
- IGFBP7 (insulin like growth factor binding protein 7)
- IL36RN (interleukin 36 receptor antagonist)
- IRF5 (interferon regulatory factor 5)
- ITGB1 (integrin subunit beta 1)
- KCND3 (potassium voltage-gated channel subfamily D member 3)
- KCNJ4 (potassium inwardly rectifying channel subfamily J member 4)
- KCTD14 (potassium channel tetramerization domain containing 14)
- KRT23 (keratin 23)
- LATS1 (large tumor suppressor kinase 1)
- LGALS8 (galectin 8)
- LILRA4 (leukocyte immunoglobulin like receptor A4)
- LIME1 (Lck interacting transmembrane adaptor 1)
- LIPE (lipase E, hormone sensitive type)
- LRRC37BP1 (leucine rich repeat containing 37B pseudogene 1)
- MAGEB4 (MAGE family member B4)
- MAPK11 (mitogen-activated protein kinase 11)
- MCF2 (MCF.2 cell line derived transforming sequence)
- MCPH1 (microcephalin 1)
- MGC2889 (uncharacterized protein MGC2889)
- MRPS12 (mitochondrial ribosomal protein S12)
- MRPS18C (mitochondrial ribosomal protein S18C)
- MTCL2 (microtubule crosslinking factor 2)
- NEU3 (neuraminidase 3)
- NFATC1 (nuclear factor of activated T cells 1)
- NGF (nerve growth factor)
- NHERF2 (NHERF family PDZ scaffold protein 2)
- OLFM1 (olfactomedin 1)
- PARP8 (poly(ADP-ribose) polymerase family member 8)
- PHF7 (PHD finger protein 7)
- PLA2G2A (phospholipase A2 group IIA)
- POLL (DNA polymerase lambda)
- POU1F1 (POU class 1 homeobox 1)
- PPP1R1A (protein phosphatase 1 regulatory inhibitor subunit 1A)
- PRB4 (proline rich protein BstNI subfamily 4)
- PTBP3 (polypyrimidine tract binding protein 3)
- PTGER3 (prostaglandin E receptor 3)
- PYY (peptide YY)
- RPL10L (ribosomal protein L10 like)
- SARM1 (sterile alpha and TIR motif containing 1)
- SCNN1G (sodium channel epithelial 1 subunit gamma)
- SFTPD (surfactant protein D)
- SGCA (sarcoglycan alpha)
- SLC16A4 (solute carrier family 16 member 4)
- SLC17A2 (solute carrier family 17 member 2)
- SLC2A5 (solute carrier family 2 member 5)
- SNCG (synuclein gamma)
- SPX (spexin hormone)
- STON1 (stonin 1)
- STX7 (syntaxin 7)
- SUGP1 (SURP and G-patch domain containing 1)
- TAF9B (TATA-box binding protein associated factor 9b)
- TAOK1 (TAO kinase 1)
- TBC1D2 (TBC1 domain family member 2)
- TLR8 (toll like receptor 8)
- TMEM140 (transmembrane protein 140)
- TOX3 (TOX high mobility group box family member 3)
- TRIM10 (tripartite motif containing 10)
- TRIM31 (tripartite motif containing 31)
- TSPY1 (testis specific protein Y-linked 1)
- TSR3 (TSR3 ribosome maturation factor)
- TTC12 (tetratricopeptide repeat domain 12)
- TTLL3 (tubulin tyrosine ligase like 3)
- TTLL5 (tubulin tyrosine ligase like 5)
- UGT2B15 (UDP glucuronosyltransferase family 2 member B15)
- ZNF37BP (zinc finger protein 37B, pseudogene)
- ZNRF4 (zinc and ring finger 4)

Decreased expression (99):
ABCA11P ACAD10 ADCY6 ADGRG6 AKT1 ANKFY1 ANXA2P1 ARHGAP5 ARL14 ATP7B AXIN1 B3GNT2 BAK1 BICRA C1RL CAPN15 CEP112 CHM CHMP6 CLDND1 CLUHP3 CNP CRYL1 CTNNBIP1 DBF4B
DHX35 DMTN DNAL4 DRC9 EN1 EN2 ETNK2 ETV4 EXOC5 FAM114A2 FANCC GABBR1 GID4 GUSBP3 H1-6 HMOX1 HYI INF2 IPO8 ITM2C KIAA0753 KLC2 KRT34 LHFPL2 LOC100127972
MANBA MBTPS2 MRM1 NDP NFKBIL1 NID2 NLK NUS1P3 NXPH4 OTUB2 PAK3 PALMD PARD6A PARP3 PGCKA1 PLA2G15 PLCD1 PLD3 PLEKHO2 POLA2 PTGER2 RAB33B RBM38 RHOBTB2 ROM1
RPP25 RRAGB SAMD9 SARS2 SDC3 SLC35F6 SLC4A1AP SPIDR SPTBN2 TBL1XR1 TGFBI THOP1 TIMM50 TMEM132A TOR4A URGCP USP6NL WDR76 XAB2 ZBTB39 ZFHX3 ZNF276 ZNF76 ZNF813
